Set: fulvestrant-367
Species: Homo sapiens
Database: Harmonizome dataset CMAP Signatures of Differentially Expressed Genes for Small Molecules
Set type: small molecule perturbation
Association: gene-small molecule associations by differential expression of gene following small molecule perturbation
Measurement: gene expression by microarray

Increased expression (100):
ADAP1, APOBEC2, ARFRP1, ARHGAP19, ARMH3, ARPC4, ASCL1, ASTE1, ATF6, ATP12A, ATP13A2, B3GAT3, BMAL1, CCL18, CD6, CDKL3, CDKN1C, CDKN2A, CHRNB2, CIB2, CLTCL1, CLUHP3, COL1A2, COPZ2, CRYAB,
CST7, CYP26A1, DUSP13B, EDNRA, ELOB, EMC1, EPHA4, EPOR, FAM114A2, FAM153A, FASTK, GAS7, GK, GMEB1, GNRH2, H6PD, HNF4A, HSPA4, HSPB3, HUS1, IL19, IL1R1, IVL, KCNQ3, KCTD2,
KRTAP1-1, LHX6, LMTK1, LUZP1, MPPE1, MPV17, MPZ, MS4A6A, MT1HL1, MTERF4, MUL1, MXD4, NAGA, NCR1, NOL3, NPRL2, NUDT1, NUP214, NUP42, OPN1SW, PARVA, PCNX1, PPIL2, PRKRIP1, RCAN1,
RUNDC3A, RUSF1, SAG, SIDT2, SLC25A28, SLC38A3, SLC66A1, SMA4, SRY, SZRD1, TAF1C, TBC1D17, TCP11, TEDC2, THOC1, TP53I11, TRAC, TRADD, TSPAN32, TSSC4, VPS39, WDR13, YLPM1, ZKSCAN1, ZNF710

Decreased expression (98):
- GABARAPL3 (GABA type A receptor associated protein like 3 (pseudogene))
- GPHN (gephyrin)
- LGMN (legumain)
- CTNNBIP1 (catenin beta interacting protein 1)
- C1QTNF3 (C1q and TNF related 3)
- MRPL41 (mitochondrial ribosomal protein L41)
- LOC257152
- NPY1R (neuropeptide Y receptor Y1)
- HTR1E (5-hydroxytryptamine receptor 1E)
- TDRD1 (tudor domain containing 1)
- RNF39 (ring finger protein 39)
- RDH8 (retinol dehydrogenase 8)
- NCS1 (neuronal calcium sensor 1)
- CEMIP (cell migration inducing hyaluronidase 1)
- EPN3 (epsin 3)
- SLC7A2 (solute carrier family 7 member 2)
- SLC5A2 (solute carrier family 5 member 2)
- ATXN2 (ataxin 2)
- ECE2 (endothelin converting enzyme 2)
- LEFTY2 (left-right determination factor 2)
- GAL3ST4 (galactose-3-O-sulfotransferase 4)
- ASB7 (ankyrin repeat and SOCS box containing 7)
- MYC (MYC proto-oncogene, bHLH transcription factor)
- SH2D2A (SH2 domain containing 2A)
- LIN28A (lin-28 RNA binding posttranscriptional regulator A)
- OR10H1 (olfactory receptor family 10 subfamily H member 1)
- PAK1IP1 (PAK1 interacting protein 1)
- KCNMB3 (potassium calcium-activated channel subfamily M regulatory beta subunit 3)
- TGFBR1 (transforming growth factor beta receptor 1)
- CROCCP2 (CROCC pseudogene 2)
- MED31 (mediator complex subunit 31)
- GRPR (gastrin releasing peptide receptor)
- RCN1 (reticulocalbin 1)
- SPP2 (secreted phosphoprotein 2)
- CD2 (CD2 molecule)
- BNC1 (basonuclin zinc finger protein 1)
- TAAR2 (trace amine associated receptor 2)
- ZNF408 (zinc finger protein 408)
- GRAMD1B (GRAM domain containing 1B)
- FGFBP1 (fibroblast growth factor binding protein 1)
- TMA16 (translation machinery associated 16 homolog)
- KIR2DL5A (killer cell immunoglobulin like receptor, two Ig domains and long cytoplasmic tail 5A)
- MYBL1 (MYB proto-oncogene like 1)
- CPA3 (carboxypeptidase A3)
- ATF7IP2 (activating transcription factor 7 interacting protein 2)
- CD207 (CD207 molecule)
- AIRIM (AFG2 interacting ribosome maturation factor)
- DIXDC1 (DIX domain containing 1)
- TMOD3 (tropomodulin 3)
- CCDC91 (coiled-coil domain containing 91)
- AP1AR (adaptor related protein complex 1 associated regulatory protein)
- CYP2B7P (cytochrome P450 family 2 subfamily B member 7, pseudogene)
- EGR3 (early growth response 3)
- DRC9 (dynein regulatory complex subunit 9)
- PECR (peroxisomal trans-2-enoyl-CoA reductase)
- ARAP3 (ArfGAP with RhoGAP domain, ankyrin repeat and PH domain 3)
- SMG1 (SMG1 nonsense mediated mRNA decay associated PI3K related kinase)
- GNAT3 (G protein subunit alpha transducin 3)
- PDZK1 (PDZ domain containing 1)
- SLC39A2 (solute carrier family 39 member 2)
- STAT5A (signal transducer and activator of transcription 5A)
- QTRT2 (queuine tRNA-ribosyltransferase accessory subunit 2)
- APOBEC1 (apolipoprotein B mRNA editing enzyme catalytic subunit 1)
- RLIG1 (RNA 5'-phosphate and 3'-OH ligase 1)
- NIP7 (nucleolar pre-rRNA processing protein NIP7)
- RASGRP1 (RAS guanyl releasing protein 1)
- ARHGEF28 (Rho guanine nucleotide exchange factor 28)
- TAC3 (tachykinin precursor 3)
- SDK2 (sidekick cell adhesion molecule 2)
- METTL16 (methyltransferase 16, RNA N6-adenosine)
- FCGR1BP (Fc gamma receptor Ib, pseudogene)
- MRPL44 (mitochondrial ribosomal protein L44)
- ITIH2 (inter-alpha-trypsin inhibitor heavy chain 2)
- S100A1 (S100 calcium binding protein A1)
- PIEZO2 (piezo type mechanosensitive ion channel component 2)
- DHX57 (DExH-box helicase 57)
- CBLL1 (Cbl proto-oncogene like 1)
- MACROH2A2 (macroH2A.2 histone)
- IL10RA (interleukin 10 receptor subunit alpha)
- MC5R (melanocortin 5 receptor)
- PIN1 (peptidylprolyl cis/trans isomerase, NIMA-interacting 1)
- FLJ11710
- ZNF276 (zinc finger protein 276)
- RCOR3 (REST corepressor 3)
- SP1 (Sp1 transcription factor)
- ZBED2 (zinc finger BED-type containing 2)
- WWP1 (WW domain containing E3 ubiquitin protein ligase 1)
- TMPRSS5 (transmembrane serine protease 5)
- PDZD7 (PDZ domain containing 7)
- KLHL28 (kelch like family member 28)
- LOC441601
- UBE2W (ubiquitin conjugating enzyme E2 W)
- CHRM2 (cholinergic receptor muscarinic 2)
- MT4 (metallothionein 4)
- CA5A (carbonic anhydrase 5A)
- CCDC170 (coiled-coil domain containing 170)
- ADORA3 (adenosine A3 receptor)
- A4GNT (alpha-1,4-N-acetylglucosaminyltransferase)
